Organism: Mus musculus
Source: Enrichr library RNAseq Automatic GEO Signatures Mouse
Set type: genes differentially expressed between conditions of a GEO RNA-seq study

Up-regulated or higher (250):
1110065P20Rik, 2810021J22Rik, A430005L14Rik, A830005F24Rik, Aatf, Acot7, Acsl5, Adarb2, Adgrf3, Adissp, Afg3l1, Ahcyl, Akr1c12, Akr1c13, Amd2, Anp32b, Ap2m1-ps, Atic, Atp6v0d1, B3gnt7, Bacc1, BC049715, BC055324, BC117090, Bcap29,
Bcl2a1b, Bkgd, Bltp3a, Brcc3, Bri3bp, Btnl9, C1qbp, C1rl, Cacna1f, Calm3, Calml4, Cand1, Ccdc74a, Ccnd1, Ccne2, Cd320, Cd59b, Cdc6, Cdk1, Cdk5rap3, Cenpm, Cep15, Cfap57, Chaf1b, Chga,
Chlsn, Ciapin1, Clpb, Clstn3, Cryz, Cyb561d2, Dbil5, Dctpp1, Ddb1, Ddt, Depdc1b, Dhx29, Dhx40, Dnajc9, Dnph1, Drc10, Dut, Eif1a, Eif5al3-ps, Elapor1, Elp2, Erln, Esyt1, Etfb, Fcgr2b,
Fen1, Fkbp5, Gal3st1, Galk1, Gars1, Gart, Gchfr, Gm10110, Gm13529, Gm13653, Gm14288, Gm14305, Gm14833, Gm15950, Gm20604, Gm2308, Gm28041, Gm32158, Gm3436, Gm3534, Gm44180, Gm4879, Gm5621, Gm6180, Gm6421,
Gm6741, Gm7251, Gm8494, Gm8524, Gm8757, Gm9531, Gm9761, Grap, Grpel1, Gstp2, H3f3a, H3f3c, H3f5, Hat1, Hbb-bs, Hmbs, Hnrnpab, Hsd17b14, Icam5, Ide, Ifit1bl1, Ift57, Il22ra2, Irag1, Klrb1c,
Lap3, Lig1, Lim2, Lipo3, Lrrc73, Lsm6, Mad1l1, Map1a, Map4k1, Gck, Mcm2, Mcm3, Mcm4, Mcm5, Me2, Metrn, Mipep, Mplkipl1, Mrpl19, Msh2, Msh6, Myl6b, Ncbp1, Ndn, Ndufb7,
Ndufv3, Nelfe, Nkg7, Nlrp1b, Nme2, Nme3, Nr0b2, Nrg4, Nuf2, Nutf2-ps1, Nxph4, Olfm5, Pbk, Pdf, Pdia3, Pdia6, Pes1, Pfdn6, Pfkl, Pgk1, Pgp, Pkd1l2, Plch1, Pmf1, Poglut1,
Rpa2, Ppm1g, Prkcsh, Prox1, Psenen, Psmd7, Ptpa, Pum3, Qng1, Rad23b, Ranbp1, Rapgefl1, Rbbp4, Rdh9, Rec114, Rfc2, Rnaseh2c, Rpa1, Rpn1, Rps2-ps13, Rrp12, Ruvbl1, Ruvbl2, Sac3d1, Sae1,
Samd13, Samm50, Sapcd1, Scn2a, Sec61g, Selp, Sergef, Spp1, Shmt1, Siva1, Ska1, Slamf1, Slc25a1, Slc7a5, Smim40-ps, Snd1, Snrpd2, Snx5, Spc25, Srm, Stard10, Synm, Tars1, Tbl3, Tcam1,
Tcp11x2, Timeless, Timm29, Tipin, Tmeff1, Tmem70, Tmod1, Tomm70a, Trappc9, Ttc7b, Ttll12, Txnl4a, Tyms, U2af1, Ube2k, Urod, Usp4, Usp44, Usp50, Xaf1, Xrcc6, Ydjc, Zfp110, Zfp518a, Zfp989

Down-regulated or lower (250):
Abtb3, Adam19, Adam2, Adrb2, AI607873, Akap17b, Ano6, Arhgef11, Arl4c, Aspg, BC067074, Bcl11b, Bcl2, Bcl2l2, Birc3, Blk, Btg1, Btg2, Camp, Card6, Catsper2, Ccl3, Ccl4, Ccrl2, Cd19,
Cd1d1, Cd68, Cd69, Cd74, Cd79a, Cecr2, Chil3, Chmp1b, Chst3, Clcf1, Clec2d, Clec4a1, Clec9a, Cnksr3, Col4a1, Cplx2, Crlf2, Csrnp1, Cyp2d22, Decr2, Dennd1b, Dennd1c, Dnaja4, Dnajb4, Dnajb9,
Dscam, Dst, Dusp1, Dusp2, Dusp5, Dzip1, Ebf1, Egr1, Egr2, Egr3, Eif4e3, Epha7, Ephb6, Eps8l1, F830016B08Rik, Fam110b, Fam184a, Fcmr, Fcnb, Fcrla, Filip1l, Fmnl2, Fn1, Fos, Fosb,
Fosl2, Foxj2, Foxo1, Fzd4, Gabre, Gbp4, Gdf15, Gfra2, Gm10123, Gm10382, Gm11189, Gm20784, Gm21378, Gm45038, Gm4742, Gm5864, Gm5937, Gm8719, Gm8885, Gna14, Gpr27, Gprin3, Guca1b, H1f2, H2ac15,
Hpgds, Idua, Ier2, Ier3, Ier5, Ifi205, Igha, Igkv1-110, Iglc2, Il2ra, Il7r, Inpp4a, Iqcb1, Irgm1, Itpa-ps1, Ivd, Jchain, Jun, Junb, Jund, Kdm7a, Klf12, Klf2, Klf4, Klf6,
Kynu, Lif, Lilrb4a, Lilrb4b, Lpar6, Lpcat2, Lpxn, Ltf, Maff, Map3k14, Mast4, Mcl1, Mctp1, Mmp2, Mnmip1, Ms4a1, Mxd1, Mylip, Nfkbid, Nfkbiz, Ngp, Nkx2-3, Nr2c1, Nr4a1, Nr4a2,
Nt5e, Nxph1, Osm, Otud1, P2ry1, Pax5, Pbxip1, Pcmtd1, Pde3b, Pdgfd, Pgr, Pierce1, Plbd1, Plekhg1, Plk3, Pnrc1, Polm, Pou2af1, Ppp1r15a, Prkca, Prss34, Ptgs2, Ptpro, Rasd1, Rasgrp4,
Retnlg, Rgs1, Rgs2, Rhbdl3, Rhob, Zfp36, Rnf150, Rora, RP23-389K5.5, RP23-92D22.3, Rtl5, S100a8, S100a9, S1pr1, Satb1, Sec31b, Sema3d, Sertad2, Sesn3, Siglech, Sik1, Slc25a45, Slc26a8, Slc27a1, Slc28a2,
Slc35d3, Slc38a9, Slfn8, Socs3, Sox4, Spry1, Srr, Stx11, Stx3, Stxbp6, Tanc1, Tbc1d4, Tbc1d8, Tbc1d9, Tcf7, Tgfbr3, Themis, Timp2, Tmem100, Tmem62, Tnf, Tnfaip3, Tob1, Tox2, Trbc1,
Trgc1, Trgc4, Trib1, Trib2, Trim30b, Trim30d, Trim43c, Trp53inp1, Trp53inp2, Tsc22d1, Ubc, Vegfc, Vldlr, Vpreb3, Zbtb20, Zbtb4, Zfand5, Zfp219, Zfp235, Zfp36l1, Zfp503, Zfp513, Zkscan3, Zmym5, Zup1

Set: Positive H3 3K36M 3K9M GSE103521 1
Study: GSE103521
